PSMD12
Homo sapiens, CM4AI KOLF21J CRISPRi Gene Perturbation Atlas, Harmonizome

Up-regulated genes (636):
AARS1, ABCB7, ABRACL, ACBD3, ACBD6, ACTR3, ADAMTS3, ADAR, ADD2, ADSS2, AFAP1, AGFG1, AIG1, AKAP9, AKIRIN2, AKR1B1, ALG8, AMMECR1L, ANAPC11, ANKRD10, ANKRD17, ANXA2, AP2A1, AP3B1, APEX1,
APP, APPL2, AREL1, ARHGAP12, ARID1A, ARID3B, ARL14EP, ARMC9, ARPC5, ASH1L, ASPH, ASXL2, ATCAY, ATG10, ATP5MJ, ATP5MK, ATP6V0B, ATP6V0C, ATP6V1E1, ATXN2, ATXN7L3B, AUP1, B2M, BCAS3, BMP2K,
BMPR1A, BNIP2, BPTF, BRI3BP, BRWD1, BSG, BTBD7, BTF3L4, BUB1B, BUD23, C12orf56, C13orf42, C1GALT1, C4orf46, CAD, CALM1, CALM3, CALU, CAND1, CAPRIN1, CBR1, CCDC14, CCDC171, CCDC77, CCNE1,
CCT8, CD24, CD63, CD81, CDC20, CDC42, CDC42SE2, CDH1, CDH3, CDK12, CDK2AP1, CDK8, CDKL5, CDT1, CEBPZOS, CENPV, CEP128, CHD4, CIPC, CIRSR, CISD2, CLCN5, CLDN6, CLIP1, CMIP,
CNBP, COA1, COL18A1, COP1, COX4I1, COX5B, COX8A, CPNE1, CPSF2, CR1L, CRLF3, CRLS1, CRTAP, CSNK2B, CSTF3, CTBP2, CTDSPL2, CTNND2, CTSC, CTSV, CYB5R4, CYRIA, CYRIB, DACH2, DAP3,
DCAKD, DCTPP1, DDX39A, DEK, DENND10, DEPDC1B, DGKH, DGUOK, DHRSX, DHX9, DIS3L2, DNA2, DNAAF9, DNAH14, DNAJA1, DNAJC19, DNM1, DNMT3B, DOCK1, DPH6, DPPA4, DSG2, DSTN, DUSP16, DYNC1H1,
DYNC1LI1, DYRK2, EEF1A1, EEF2, EI24, EIF1, EIF2A, EIF3F, EIF3K, EIF3L, EIF3M, EIF4A2, EIF4EBP1, EIF4EBP2, ELAVL2, ELF2, ELK3, EMD, EPB41L2, EPC2, ERP29, ESPL1, ETNK1, EWSR1, EXOC6B,
EXTL3, EZR, FAM120B, FAM133B, FAM135A, FANCL, FAT1, FBXL17, FBXL20, FBXL7, FBXW4, FGFR1, FHIP1A, FIBP, FIP1L1, FKBP1A, FLVCR1, FMNL2, FNBP1, FOXH1, FOXN3, FTH1, GABARAP, GALNT13, GALNT17,
GAREM1, GART, GATAD1, GFOD2, GID8, GJA1, GJC1, GLOD4, GLS, GLUD1, GLUL, GNA14, GNB1, GOLGA3, GORASP2, GPD2, GPR107, GRHL2, GRIA4, GRIP1, GRTP1, GSTCD, GTF2A1, GTF2F2, GTF3C5,
H2AC25, H2AJ, H2AZ1, HACD3, HDAC3, HDGFL3, HES1, HIF1A, HIP1, HLA-A, HMGN3, HNRNPA0, HNRNPAB, HNRNPD, HNRNPR, HNRNPUL1, HS3ST5, HSDL2, HSPB1, HTR7, IARS1, ID3, IDO1, IGFBP2, IGFBPL1,
ILF3, INTS6, IP6K1, IPO7, ITGA6, ITGB1, ITM2B, IVNS1ABP, KATNBL1, KCNQ3, KCTD8, KDELR1, KHDRBS1, KIAA0825, KLC1, KLHDC4, KLHL29, KLHL5, KPNA6, KPNB1, KRT18, KYAT1, L1TD1, L2HGDH, LAMC1,
LAMTOR1, LAMTOR4, LARP4, LARS1, LBR, LCORL, LGALSL, LIN28B, LIN9, LITAF, LRGUK, LRRC20, LRRC8D, LSM6, LYN, MAF1, MAGED1, MAN2A1, MARCHF6, MARCKSL1, MBNL1, MCC, MCF2L2, MCM3, MDFI,
MEF2A, METTL21A, METTL2B, MIA3, MICU3, MIS18A, MLLT10, MMP15, MORF4L1, MRPL20, MRPL33, MRPL47, MRPL50, MRPS22, MRPS23, MRPS6, MSH3, MSH6, MT1E, MT1X, MTA3, MTX2, MYL12A, MYO10, MYO5A,
MYO9B, N4BP1, N4BP2, NAMPT, NARS1, NAV1, NCBP3, NCOA2, NCOA5, NCOR1, NCOR2, NDN, NDUFA5, NDUFAB1, NDUFB2, NDUFB4, NDUFC2, NELFA, NELL2, NFX1, NIFK, NIPAL1, NKX1-2, NLGN4X, NLN,
NOP10, NQO2, NR5A2, NR6A1, NRF1, NUDC, NUDCD1, NUP43, NUP93, OAZ2, OGA, OPA1, ORC4, OSBPL9, OTUD5, PA2G4, PABPC4, PABPN1, PAK3, PAN3, PAPSS2, PARVB, PATJ, PCBP1, PCNX1,
PCSK5, PDE7A, PDPK1, PELI2, PFDN4, PHACTR2, PHC3, PHF3, PHLPP1, PICALM, PINX1, PLCB1, PLEKHG4B, PLOD2, PLPP1, PLXDC2, PMAIP1, PNPT1, POLR1B, POLR2F, POLR2J3, POLR3G, PPM1B, PPM1E, PPP1R12B,
PPP2R2A, PPP3CA, PPP4R2, PPP6R3, PRDX1, PRDX2, PRKAG2, PRKCA, PRMT2, PRMT5, PRORP, PRRG1, PRXL2A, PSMA6, PSMA7, PSMB1, PSMD11, PTBP2, PTGES2, PTGR2, PTMA, PTPRS, PUM3, PUS7, PXN,
QKI, QSER1, R3HDM1, RAB11A, RAB13, RAB1A, RAB33B, RAB5B, RAB7A, RABGGTB, RAD51B, RAI14, RALY, RANBP17, RAP1B, RAP1GDS1, RASGEF1B, RBBP6, RBM17, RBM26, RBM28, RBX1, RCC1L, RCL1, RCN1,
RELL1, REPS1, RFX7, RHNO1, RNF220, RNF7, RNPS1, RPAP2, RPL11, RPL15, RPL17, RPL26, RPL29, RPL35A, RPL36AL, RPL41, RPL7A, RPS12, RPS15, RPS23, RPS27, RPS28, RPS3A, RPS7, RTRAF,
RYK, RYR1, SAMD4B, SAMM50, SCCPDH, SDK1, SEC24D, SEPHS1, SERBP1, SERP1, SESN3, SF1, SF3A3, SF3B5, SFPQ, SFRP2, SGMS1, SHPRH, SHQ1, SIPA1L1, SIRAL1, SLC16A1, SLC35D4, SLC39A11, SLC3A2,
SLC7A3, SMC1A, SMCO4, SND1, SNTB2, SNX24, SNX6, SNX9, SOBP, SORL1, SOS1, SOX2, SPCS1, SPCS2, SPECC1L, SPG21, SPG7, SRD5A1, SRRM1, SRSF3, SRSF7, SS18, SSR4, ST3GAL4, ST6GAL1,
STAG1, STRN3, STS, STX16, SUPT16H, SUPT5H, SUZ12, SYPL1, SYT14, SYTL2, TACC3, TBC1D1, TBCA, TBL1X, TCP1, TCP10L, TERF1, TGFBR1, THUMPD1, TIAM1, TIAM2, TIGD1, TIMELESS, TIMM17A, TLE1,
TLK1, TLN1, TMEM126B, TMEM14B, TMEM97, TMPO, TMTC1, TMTC4, TMX3, TNPO1, TNRC6B, TNS3, TOMM34, TOMM5, TOP2A, TOP2B, TPD52, TPM1, TRAPPC10, TRAPPC3, TRIM22, TRIP12, TRMT11, TSNAX, TSPYL2,
TTBK2, TTC17, TTYH3, TUBB4B, TUBGCP2, TUG1, TXLNG, TXNDC17, TYW3, U2AF1, UBAC2, UBE2O, UBE4B, UCKL1, UFM1, UGGT2, UIMC1, ULK4, UPF3B, UQCR11, UQCRC1, USP25, USP36, USP46, USP6NL,
USP7, USP9X, UTP18, UTP4, VASP, VAT1L, VEZF1, VEZT, VKORC1, WAPL, WASF2, WDR35, WDR41, WDR59, WDR83OS, XKR6, XPO6, YTHDF2, YWHAH, ZBED1, ZBTB44, ZBTB7A, ZCRB1, ZFC3H1, ZFP36L1,
ZIK1, ZMAT2, ZMAT4, ZNF254, ZNF277, ZNF385B, ZNF462, ZNF532, ZNF652, ZNF827, ZRANB3
